Gene list: Nimesulide_NCI-H2122
Species: Homo sapiens
Database: Harmonizome dataset Tahoe Therapeutics Tahoe 100M Perturbation Atlas
Description: Nimesulide perturbation in NCI-H2122 cell line (Tahoe Therapeutics)
Set type: drug perturbation
Association: gene-drug perturbation associations by differential expression of gene following drug perturbation
Measurement: gene expression by RNA-seq

Increased expression (100):
MT2A, ELL2, INHBA, STC1, HSPA5, PDE4D, RPLP1, GBE1, NDRG1, ERO1A, KDM3A, PLOD2, DSCAM, HSP90AB1, AKAP12, ZNF292, FNDC3B, DYRK1A, ERC2, EGFR, MMAB, RAD21, FNIP1, RNF145, ARFGAP3,
ESYT2, FN1, TANC2, SMURF1, HERC4, KIF5B, PRKCA, DTNA, JARID2, EIF1, NIPBL, RLF, RERE, RASA2, GOLGA4, ZNF207, EFNA5, KDM3B, BMPR2, ADAM9, AKT3, TPM3, FHIP1A, PPFIBP1, ADNP,
MDM2, ADAMTS6, TTC3, ENO1, ACIN1, FAM168A, PARD3, NBAS, FMNL2, GSK3B, YEATS2, SREK1, FAM13A, TXNRD1, DNAJC3, BRWD1, ANKHD1, DGKD, CD46, RPS3, SNAP25, DENND4A, PTPRJ, SMOC1, PRKRIP1,
USP3, VTI1A, DOCK5, DIP2C, ZEB1, COPB1, DNAJC5, MYO1B, NEDD4L, PAN3, RORA, UBE2D2, NGLY1, UPF2, MLLT10, TJP1, MORC3, ROBO1, ZNRF1, AK1, CYRIB, RAB10, OGA, BNIP3, CCNY

Decreased expression (100):
- MYO1E (myosin IE)
- FTL (ferritin light chain)
- GRB10 (growth factor receptor bound protein 10)
- CYP1B1 (cytochrome P450 family 1 subfamily B member 1)
- IFIT2 (interferon induced protein with tetratricopeptide repeats 2)
- NCOA3 (nuclear receptor coactivator 3)
- SRPK2 (SRSF protein kinase 2)
- ACBD3 (acyl-CoA binding domain containing 3)
- CTNNA1 (catenin alpha 1)
- GPRC5A (G protein-coupled receptor class C group 5 member A)
- ATXN1 (ataxin 1)
- HSP90B1 (heat shock protein 90 beta family member 1)
- ANXA1 (annexin A1)
- TMEM123 (transmembrane protein 123)
- YWHAZ (tyrosine 3-monooxygenase/tryptophan 5-monooxygenase activation protein zeta)
- TXNIP (thioredoxin interacting protein)
- PTPN12 (protein tyrosine phosphatase non-receptor type 12)
- POTEF (POTE ankyrin domain family member F)
- RUNX1 (RUNX family transcription factor 1)
- GCC2 (GRIP and coiled-coil domain containing 2)
- EPSTI1 (epithelial stromal interaction 1)
- PAFAH1B1 (platelet activating factor acetylhydrolase 1b regulatory subunit 1)
- BTG1 (BTG anti-proliferation factor 1)
- KMT2C (lysine methyltransferase 2C)
- SQSTM1 (sequestosome 1)
- PABPC1 (poly(A) binding protein cytoplasmic 1)
- ZFAND3 (zinc finger AN1-type containing 3)
- PMAIP1 (phorbol-12-myristate-13-acetate-induced protein 1)
- HIBADH (3-hydroxyisobutyrate dehydrogenase)
- MYO6 (myosin VI)
- AP3B1 (adaptor related protein complex 3 subunit beta 1)
- MSI2 (musashi RNA binding protein 2)
- ITGA2 (integrin subunit alpha 2)
- BAIAP2L1 (BAR/IMD domain containing adaptor protein 2 like 1)
- KTN1 (kinectin 1)
- PLEKHA1 (pleckstrin homology domain containing A1)
- MTPN (myotrophin)
- GDF15 (growth differentiation factor 15)
- SAMD12 (sterile alpha motif domain containing 12)
- HIVEP2 (HIVEP zinc finger 2)
- PDIA3 (protein disulfide isomerase family A member 3)
- RPL11 (ribosomal protein L11)
- RPL23 (ribosomal protein L23)
- PERP (p53 apoptosis effector related to PMP22)
- DDX60 (DExD/H-box helicase 60)
- BAZ2A (bromodomain adjacent to zinc finger domain 2A)
- NBEAL1 (neurobeachin like 1)
- RPS16 (ribosomal protein S16)
- RAB7A (RAB7A, member RAS oncogene family)
- YWHAB (tyrosine 3-monooxygenase/tryptophan 5-monooxygenase activation protein beta)
- GPCPD1 (glycerophosphocholine phosphodiesterase 1)
- YME1L1 (YME1 like 1 ATPase)
- CCDC6 (coiled-coil domain containing 6)
- EPS8 (EGFR pathway substrate 8, signaling adaptor)
- TOP1 (DNA topoisomerase I)
- PDIA4 (protein disulfide isomerase family A member 4)
- PPIG (peptidylprolyl isomerase G)
- CLTC (clathrin heavy chain)
- GIGYF2 (GRB10 interacting GYF protein 2)
- YAP1 (Yes1 associated transcriptional regulator)
- PTGES2 (prostaglandin E synthase 2)
- CUL1 (cullin 1)
- RPL9 (ribosomal protein L9)
- RPL35A (ribosomal protein L35a)
- MAGI2 (membrane associated guanylate kinase, WW and PDZ domain containing 2)
- ATOSA (atos homolog A)
- DYNC1H1 (dynein cytoplasmic 1 heavy chain 1)
- IFIT3 (interferon induced protein with tetratricopeptide repeats 3)
- SAMD4A (sterile alpha motif domain containing 4A)
- CYTH1 (cytohesin 1)
- ATP11B (ATPase phospholipid transporting 11B (putative))
- S100A9 (S100 calcium binding protein A9)
- RPS4X (ribosomal protein S4 X-linked)
- WASL (WASP like actin nucleation promoting factor)
- INPP4B (inositol polyphosphate-4-phosphatase type II B)
- GLCCI1 (glucocorticoid induced 1)
- RSRC2 (arginine and serine rich coiled-coil 2)
- SCD (stearoyl-CoA desaturase)
- PTMA (prothymosin alpha)
- ZC3HAV1 (zinc finger CCCH-type containing, antiviral 1)
- TRIO (trio Rho guanine nucleotide exchange factor)
- NPTN (neuroplastin)
- VAPA (VAMP associated protein A)
- UBAP1 (ubiquitin associated protein 1)
- SMCHD1 (structural maintenance of chromosomes flexible hinge domain containing 1)
- SLMAP (sarcolemma associated protein)
- ADAM10 (ADAM metallopeptidase domain 10)
- S100A6 (S100 calcium binding protein A6)
- TAOK3 (TAO kinase 3)
- MX1 (MX dynamin like GTPase 1)
- EPB41L5 (erythrocyte membrane protein band 4.1 like 5)
- TNFRSF10B (TNF receptor superfamily member 10b)
- CPEB4 (cytoplasmic polyadenylation element binding protein 4)
- ITCH (itchy E3 ubiquitin protein ligase)
- LAMB1 (laminin subunit beta 1)
- SERPINB1 (serpin family B member 1)
- TIMP1 (TIMP metallopeptidase inhibitor 1)
- TMOD3 (tropomodulin 3)
- C6orf132 (chromosome 6 open reading frame 132)
- RPS6 (ribosomal protein S6)
